Gene list: Anti-Mullerian hormone_rat_ovary_GDS3199_ligand:249
Species: Rattus norvegicus
Database: Enrichr library Ligand Perturbations from GEO
Study: GDS3199
Set type: genes differentially expressed after treatment with a ligand
Resource: http://www.ncbi.nlm.nih.gov/geo/

Up-regulated or higher (357):
A2m, Abracl, Ackr3, Acot9, Adss2, Akr1a1, Aldh1a1, Aldoa, Anapc5, Anp32b, Anxa1, Ap3d1, Arhgap18, Arpc3, Arpc5, Aspn, Atp1b3, Atp5f1a, Atp5f1b, Atp5f1c, Atp5mc3, Atp5mf, B2m, B3galnt1, Bex3,
Bnip3, Bnip3l, Btbd1, Btg1, C1s, Cacybp, Cand1, Canx, Capn2, Cbx3, Cct5, Cd151, Cd48, Cd81, Cdkn1c, Chmp5, Cisd1, Clic1, Clk1, Cmas, Cmpk1, Cnot2, Col3a1, Col5a2, Colec12,
Commd1, Copb2, Cops9, Cox7a2l, Ctbp1, Ctdsp2, Cthrc1, Ctnna1, Ctsa, Ctsc, Ctsh, Ctsl, Cul1, Cxcl13, Cyc1, Cyfip1, Dcn, Dctpp1, Ddx1, Ddx5, Degs1, Dhx15, Dnaja1, Dnaja2, Dnajc8,
Dpt, Dpysl2, Dstn, Ect2, Eef1b2, Egr1, Eif2s2, Eif3c, Eif3e, Eif3f, Eif3g, Eif3h, Eif3i, Eif3m, Eif4a2, Eif4g2, Emc6, Enpp2, Epb41l2, Eva1b, Ext2, Fam120a, Fkbp3, Fkbp9, Fn1,
Fuca1, Tbrg1, G0s2, Gem, Gja1, Gja4, Glrx3, Gnas, Gng10, Gpx1, Gsto1, Gstt3, Gtf2a2, H2az1, Hadhb, Hexa, Hexim1, Hif1a, Hmgb2, Hmgcs1, Hnrnpa0, Hnrnpa3, Hnrnph1, Hnrnpk, Hnrnpr,
Hsd11b1, Hsd3b1, Hspa5, Hspa8, Hspd1, Hspe1, Htra1, Idh2, Ifi27l2a, Ifitm1, Igfbp7, Ilk, Inha, Inhbb, Isyna1, Itgb1, Itm2b, Itm2c, Kcmf1, Kdelr3, Ktn1, Laptm4b, Lcmt1, Lgals3, Litaf,
Mrps6, LOC100362049, Spin2b, Rhou, Ndufs6, Pja1, Arln, Lonp2, Loxl1, Lrrc17, Lrrc58, Lsm1, Lta4h, Lum, Lypla1, Maged1, Matr3, Mbd2, Mdh1, Med7, Mettl9, Arxes1, Mgst1, Micos10, Minpp1,
Mnd1, Mphosph6, Mrfap1, Mrps17, Msmo1, mt-Co1, mt-Nd1, Mterf3, Mtrex, Mtx2, Myh10, Myl12a, N4bp2l2, Nck1, Nckap1, Ncoa4, Ndfip1, Ndrg2, Ndufa1, Ndufab1, Ndufb3, Ndufb5, Ndufb9, Nfe2l2, Nnt,
Nptn, Nup88, Ola1, Oxct1, P4hb, Pcna, Pcolce, Pdcd10, Pdcd5, Pdgfra, Pdia6, Pex13, Pgam1, Pgm2, Pgrmc1, Pigx, Plat, Plin3, Plod2, Plp2, Plpp5, Polr1d, Postn, Ppa1, Ppid,
Ppp1cc, Ppp2cb, Prdx2, Prkra, Prnp, Prr13, Prss35, Psma6, Psmb2, Ptges3, Ptp4a1, Rack1, Ran, Rasd1, Rbbp7, Rbm3, Rbmxl1, Rtraf, Rab5if, Prxl2a, C8h15orf61, Rheb, Rpl13a, Rpl19, Rpl22,
Rpl22l1, Rpl23a, Rpl32, Rpl38, Rpl41, Rpl5, Rpl9, Rpn1, Rps15a, Rps21, Rps23, Rps25, Rps28, Rps29, Rps4x, Rps5, Rps8, Rraga, RT1-CE12, RT1-T24-3, RT1-T24-4, Rtca, Sap18, Sar1a, Saraf,
Scd, Sdcbp, Sdf4, Sec24d, Sec61b, Seh1l, Selenok, Serbp1, Serinc1, Serinc3, Serp1, Serpinb9, Sfr1, Sgk1, Skic8, Slc25a3, Slc38a2, Slc39a1, Slpi, Smarce1, Snrpel1, Snrpf, Snx3, Sparcl1, Spcs1,
Spcs3, Sptan1, Srp14, Srsf11, Stub1, Sub1, Sugt1, Sypl1, Tbca, Tceal9, Tcn2, Tex15, Tfdp1, Tgfbi, Thoc1, Thoc7, Thrap3, Tm2d3, Tmbim6, Tmem123, Tmem147, Tmem184c, Tmem248, Tmod3, Tmsb15b2,
Tomm70, Tra2b, Tspan3, Tspan8, Tspyl1, Ttc3, Tubb2a, Tusc3, Twf1, Uba2, Uba3, Ubb, Ubc, Ube2e3, Ubxn1, Ugp2, Upf3b, Uqcrb, Uqcrh, Use1, Usp14, Vapa, Vim, Wnt4, Xbp1,
Xdh, Yipf5, Zeb1, Zfand6, Zfp330, Zfr, Zp2

Down-regulated or lower (243):
Stambpl1, Rpl6, Eif2b3, Eif5a, Ndufa11, mt-Nd3, Cops5, Cct2, Fau, Cxcl6, Id3, Katna1, Pfdn5, Cox7b, Iah1, Rpsa, Cwc15, Tomm7, Odc1, Ap2s1, Igfbp2, Atp5mc2, Tecr, Cox7c, Ndufb11,
Pdap1, Dynlrb1, Rbp1, Ndufb10, Hsd17b10, Atp5pf, Srpra, Sec11a, Polr3k, Lgals1, Btf3, Rps19, Kctd10, Nopchap1, Rplp0, Rpl24, Apoe, Map3k1, Rpl34, LOC100360491, Sec13, Rps15, Atp5f1e, Rpl12, Rpl27,
Ptma, Exosc8, Rps2, Rps7, Higd2a, Pkm, Mgp, Nop10, Ociad1, Bcas2, Hbb-b1, Naca, Rabac1, Tmsb10, Rpl4, Rpl7a, Snrpg, Hnrnpc, Nme2, Psmg4, Chchd2, Rpl26, Ier3, Rps9, Dnmt1,
Pebp1, Rps6, Rps16, Ifitm3, Sdhb, Nucleolin, Snrpd3, Lamtor5, Psma4, Ccnb1, Atp5pd, Esrp1, Slc25a5, Rps18, Gstp1, LOC100910973, Banf1, Bcap31, HBA1, Serf2, Id1, S100a11, Trmt112, Oaz1, Ube2n,
Rpl18a, Rpl23, Sf3b5, Sparc, Psma1, Nsmce1, Cnn3, Spint2, Sod1, Rps27a, Rbbp4l1, Atp5pb, Rpl37, Dppa3, Stx7, Bsg, Rps3a, Rps10, Eef1a1l2, Cox6b1, Skp1, Rps12, Rpl14, Bambi, mt-Cytb,
Rps3, Ccdc124, Tomm6, Psmb1, Ap2m1, Cst3, Ooep, S100a6, Cox7a2, Rpl8, Atp6v0c, Atp5mg, Rpl27a, Col1a1, Rpl10a, S100a10, Tpt1, Ccno, Stmn1, Cdc42, Cenpv, Csnk2b, Gdf9, Myl12b, Idi1,
Txnip, Polr2c, Stip1, Rps24, Ifi27, Snu13, Mrpl42, Cd9, Ckb, H3f3b, Psma2, Rpl15, Cox8a, Tmem176b, Cd63, Selenoh, Rps14, Atp5mk, Mif, Sec61g, Mterf4, Rpl28, Rpl11, Rps27, Ftl1,
Rps17, Coxfa4, Rpl21, Col1a2, Prdx1, Slc25a4, Cct4, Myl6, Yjefn3, Sumo2, Rpl37a-ps12, Dab2, Sem1, Ndufb4, Rpl10, Laptm4a, Rpl18, Lcn2, Dynll1, Ppia, Timp1, LOC100363838, Rps20, Uchl1, Elob,
Cox6a1, LOC100910406, Cox4i1, Rps11, Hmgb1-ps33, Rpl36al1, Dpy30, Nfkbia, Tmsb4x, Rplp1, Ptbp1, Actb, Eif1b, Emp3, Ppif, Atp5mc1, mt-Nd2, Ssr4, Ybx1, Rnaset2, Ly6e, Tpi1, Polr2j, Rpl17, Ech1,
Cfl1, Micos13, Uqcrfs1, Gapdh, mt-Co2, Rpl29, Rps26, Mrpl54, Magoh, Pfn1, Uba1, Rpl36a, Eef1a1, Snrpd2, Ifitm2, Pttg1, Mfap4, Sdc4
